# CPC006 HA1E 24H-a112550.cdx-11.1

Organism: Homo sapiens
Source: Enrichr library LINCS L1000 Chem Pert
Set type: genes differentially expressed after treatment with a drug or compound
Resource: https://clue.io/

Up-regulated or higher (29):
- ADAM12 (ADAM metallopeptidase domain 12)
- ADCY2 (adenylate cyclase 2)
- ADD3 (adducin 3)
- ADH5 (alcohol dehydrogenase 5 (class III), chi polypeptide)
- AMIGO2 (adhesion molecule with Ig like domain 2)
- ASRGL1 (asparaginase and isoaspartyl peptidase 1)
- BCL2L10 (BCL2 like 10)
- BRD3OS (BRD3 opposite strand)
- C2CD5 (C2 calcium dependent domain containing 5)
- CCDC144A (coiled-coil domain containing 144A)
- CDHR1 (cadherin related family member 1)
- CDKN1C (cyclin dependent kinase inhibitor 1C)
- CLCNKB (chloride voltage-gated channel Kb)
- CYP2W1 (cytochrome P450 family 2 subfamily W member 1)
- DLEC1 (DLEC1 cilia and flagella associated protein)
- DYNC2LI1 (dynein cytoplasmic 2 light intermediate chain 1)
- GDI2 (GDP dissociation inhibitor 2)
- GRID2 (glutamate ionotropic receptor delta type subunit 2)
- HCK (HCK proto-oncogene, Src family tyrosine kinase)
- HDAC6 (histone deacetylase 6)
- HLTF (helicase like transcription factor)
- JUN (Jun proto-oncogene, AP-1 transcription factor subunit)
- LDLRAP1 (low density lipoprotein receptor adaptor protein 1)
- LEPR (leptin receptor)
- LINC01565 (long independently transcribed non-coding RNA 1565)
- MYBL2 (MYB proto-oncogene like 2)
- SNCA (synuclein alpha)
- ZNF839 (zinc finger protein 839)
- ZP2 (zona pellucida glycoprotein 2)

Down-regulated or lower (20):
- AKT1 (AKT serine/threonine kinase 1)
- APOC1 (apolipoprotein C1)
- C6orf62 (chromosome 6 open reading frame 62)
- CA5BP1 (carbonic anhydrase 5B pseudogene 1)
- CDK10 (cyclin dependent kinase 10)
- CDKN2D (cyclin dependent kinase inhibitor 2D)
- CUL9 (cullin 9)
- DCAF11 (DDB1 and CUL4 associated factor 11)
- F11R (F11 receptor)
- GARRE1 (granule associated Rac and RHOG effector 1)
- GRM1 (glutamate metabotropic receptor 1)
- HBS1L (HBS1 like translational GTPase)
- KRT31 (keratin 31)
- LHCGR (luteinizing hormone/choriogonadotropin receptor)
- POP4 (POP4 ribonuclease P/MRP subunit)
- PPID (peptidylprolyl isomerase D)
- SKIC2 (SKI2 subunit of superkiller complex)
- TCF20 (transcription factor 20)
- XBP1 (X-box binding protein 1)
- ZSCAN2 (zinc finger and SCAN domain containing 2)
